CPC015 A375 6H-cpccoet-10.0
Homo sapiens, Enrichr library LINCS L1000 Chem Pert

Set type: genes differentially expressed after treatment with a drug or compound
Resource: https://clue.io/

Up-regulated or higher (84):
AASS, ABCC8, ABCE1, ADAMTS8, AOX1, APOOL, AVEN, BRD3OS, C6orf62, CACNA1G, CACNA1I, CAPRIN1, CAST, CCDC30, CCNC, CEP76, CHML, CNOT3, CNOT8, CNPY3, CXCR4, CYCS, CYP51A1, DEFB1, DNAH9,
DTL, DUSP7, DYNC1LI2, ETF1, FSD1, GTF2H2B, HHLA1, HNF4A, HSPG2, IDUA, IFI44L, IGF1R, INVS, IQSEC3, IREB2, ITIH3, ITSN1, KAT7, KCND3, KHDRBS3, KIF15, KRT84, LGALS8, LILRA5, LOC100508797,
LST1, MARS1, MCUR1, NCAM1, NHLRC2, NPAS1, NPR2, NR0B2, NRG1, NUDT7, OR10J1, PARD3, PATJ, PGGT1B, PLEKHH3, PPP1CA, PPP1R14B, PRRC2C, PRY, SIGLEC8, SPICE1, SRC, STUM, SYNRG, SYTL2,
TAPBPL, TBC1D1, TM4SF1, UCP3, XPO7, ZNF10, ZWINT, ZXDB, ZXDC

Down-regulated or lower (20):
- ERBIN (erbb2 interacting protein)
- CXCR1 (C-X-C motif chemokine receptor 1)
- AQP1 (aquaporin 1 (Colton blood group))
- LYRM1 (LYR motif containing 1)
- PRB1 (proline rich protein BstNI subfamily 1)
- DLEC1 (DLEC1 cilia and flagella associated protein)
- GATA3 (GATA binding protein 3)
- TBPL1 (TATA-box binding protein like 1)
- GMNN (geminin DNA replication inhibitor)
- CYP1A1 (cytochrome P450 family 1 subfamily A member 1)
- DNAJC4 (DnaJ heat shock protein family (Hsp40) member C4)
- CENPM (centromere protein M)
- FAM163A (family with sequence similarity 163 member A)
- CLDN7 (claudin 7)
- CEBPE (CCAAT enhancer binding protein epsilon)
- BABAM2 (BRISC and BRCA1 A complex member 2)
- GOLGB1 (golgin B1)
- DHRS2 (dehydrogenase/reductase 2)
- GPC1 (glypican 1)
- DR1 (down-regulator of transcription 1)
